CPC006 A549 6H-mln2238-10.0
Homo sapiens, Enrichr library LINCS L1000 Chem Pert

Set type: genes differentially expressed after treatment with a drug or compound
Resource: https://clue.io/

Up-regulated or higher (133):
CNTN1, FBXL12, CLDN7, ASRGL1, EPOR, NUSAP1, DDX23, POLR3F, MPC2, ELAC2, RFPL2, ARID5A, TCERG1, COX16, C2CD5, BSPRY, ZWINT, NPAS1, PPFIBP1, BTNL2, ACOT9, SLC3A2, PODXL, PTK2B, ZSWIM1,
CAPN11, GTF2F1, GTPBP1, KIF5C, DVL1, ZNF586, TBC1D1, ANP32A, CCDC59, SNCA, PKP3, ZWILCH, NOS3, EIF4EBP2, RITA1, PTPRJ, STXBP1, DDX28, MELK, ARL4A, RPL31, ERC2, PHKB, APOE, PAX8,
RHO, ABCC2, STXBP2, MNAT1, ERLIN1, CDHR1, ZXDC, NREP, DICER1, EML3, COL8A2, UBE2C, SSTR3, PLXDC1, ICAM3, CDR2L, AURKA, RPL18, UBQLN2, KLHL21, RFX1, SRGN, BBX, NOP14-AS1, PHGDH,
EMC7, SLC27A3, FNBP1, OTULINL, SPPL2B, GYPA, PLOD2, SMYD3, TRIM13, CCL25, FOXC2, TLCD3A, ANXA2P1, HNF4G, CST8, FOXRED2, ARF6, AP2S1, MAIP1, CDH3, MTHFD2, CALM3, AIMP1, HSP90B1, VWA7,
PLS3, ADH5, CHRNA9, TRPV6, ZXDB, ANXA2P2, TAF4, MPIG6B, JPT2, C5, CD40, STIMATE, HSPH1, NOP16, G6PC2, CBLL1, DCAF10, CNPPD1, HOMER2, PTPN21, C11orf71, PLXNA1, PPARG, PRCP, PLP1,
DMAC2, GRID2, IFNA2, KRT12, IGHM, RNASEH2A, SLC19A4P, ITGA4

Down-regulated or lower (105):
ALDOA TSR3 EGLN1 CD68 RASGRP2 LPGAT1 EGFR CHN2 NOC2L ATP6V1F CGREF1 EPM2A DRD1 COPB2 AKT3 ARID3B EFNA4 ATP5PD RABEPK ATXN1 LINC01565 GABRR2 ITGB4 ESRRA CLEC1B
CROCCP3 AKIRIN2-AS1 HLA-DMA BHLHE40 ANGPT2 SERPINA6 KCND3 CYLD FAM184A AANAT ELF4 RPAP1 CYB561D2 GTF2E1 ZDHHC6 ABCC6 CHRNA4 PIK3R4 BNC2 AKTIP MLX POLD4 ATP6V0C CCND2 AUP1
AP1S1 CALHM2 CD47 GATA3 DENR CTSE BCLAF1 CTAG2 RAC2 IFT74 LDHC KCNS3 TBC1D31 CCL5 ADD3 EHMT1 KIF22 NPR2 DIPK2B ALDH9A1 GPRASP3 RNMT TMEM230 AKR7A3 AKR1A1
POP4 COL19A1 COPZ1 B3GALT1 CD8B CAPN1 CYTH1 NOP14-AS1 GART FDFT1 P4HA2 DPF2 PCM1 EI24 LOC100170939 CDKN2D ACAA2 DPYD MISP PGM1 BIN1 ASMT ATF5 CARD10 ACTR5
METTL4 ACSBG1 LBP DDR1 ASAP2
